VX-702
Homo sapiens, Enrichr library LINCS L1000 Chem Pert Consensus Sigs

Set type: genes differentially expressed after treatment with a drug or compound
Resource: https://maayanlab.cloud/sigcom-lincs/#/Download

Up-regulated or higher (245):
CES1, PBX1, ANGPT1, CFLAR, ALDH3A2, GINS2, TSPAN8, DHDDS, NEIL3, PRDX2, RCAN2, WIF1, CITED2, SLC35A3, GCHFR, SAP30, IDH2, PPP2CB, NEBL, METRN, F13A1, APOLD1, ABHD6, HLA-B, ACSL5,
SLC26A2, CRIP1, NCALD, JAM2, VSNL1, DCBLD2, RGS1, DUT, MGP, DSG2, EGF, CTSC, NUSAP1, ZBED2, LMO3, ATP5MC1, EMP3, EMX2, MAST2, TP53I3, CAST, ESR1, C2CD5, HIPK2, CALD1,
NDUFA8, PDE9A, GALNT12, BEX1, TSPAN4, S100A13, OXCT1, IKBKE, ALDH9A1, CST1, POSTN, MRTFB, NDUFS7, LMO4, BIRC2, EDN3, KIFC1, FAIM, PCBP4, UBE2C, DGLUCY, CAVIN1, DLG1, PDIA3, AOPEP,
ATP5MF, PDP1, ATP2B4, SDC4, TKTL1, ANXA2, CAV2, PLPBP, EIF1AY, CCN1, PXMP2, PDE8B, NDUFB2, NT5DC2, TMPRSS3, CHN2, ADI1, ACOT13, DMTF1, NCAM1, PDGFC, PCNA, DNPH1, HLA-F, CLEC11A,
DPYSL3, IL27RA, CBR3, NEK3, BSG, MAOB, HOXA10, S100A4, MRPL12, PLS3, FILIP1L, ERAP2, GOLM1, ACTG2, HSD11B2, CES2, SPINK2, CDH1, IQGAP2, HACD3, MAGI2, MYBL2, MGST3, ATP1B1, ROBO1,
CLU, FBXL12, IPO13, TNC, COX7B, ATF3, AGL, LPAR1, NAV3, RRS1, GTPBP8, SMC2, DDHD2, ARHGAP29, RAB11FIP2, TRIM32, CXADR, AGR2, COL1A2, PBX3, MAN2A1, DERA, ADAM9, RAB25, PLN,
FXYD3, DCTN6, DMD, ARHGEF40, DPY19L1, SUCLG2, SPTSSA, DHFR, CDK17, AKR1B1, GNG12, BTG3, SNTB2, SLC39A14, COLEC12, RBKS, CAV1, HDDC2, FRMD4A, RFX5, GATM, DEFB1, MKI67, ACSS3, SUV39H1,
ACOX2, FAM111A, MEIS1, ATP5PF, HOMER3, BRCA1, ANXA6, DKK3, WWOX, AKAP1, TPPP3, JUN, TCIM, SLC39A4, ESPL1, SLC26A3, GPM6A, APOBEC3B, HPGD, TMSB15A, CYCS, ACADM, EPB41L4B, LGALS1, WLS,
MEIS2, CA12, NDUFB8, MPC2, GNAS, MAL, ZNF589, MRPS2, HSDL2, SOX9, POLR2L, PVALB, PTPRN2, EPCAM, ASPN, MLPH, ECH1, GREM1, TRIM14, RASA1, KLF6, MAPKAP1, ELF1, TCF12, ITGAE,
DBI, MAF, CD44, ETV1, GLTP, TSPAN7, CASP3, EPHX2, VDAC3, RBP1, LRBA, TBC1D1, HSPB1, AZGP1, ABL1, MECOM, PSMB9, TMC5, CNN3, IL11RA

Down-regulated or lower (247):
MARCKS DEPP1 CHST15 DSE LCP1 CDKN1B NPC2 CYTH4 UCP2 GSTM3 WDTC1 IRX5 PDIA6 RRAGC HAVCR1 ITGBL1 GPRC5A ID2 KRT14 PFDN4 ME1 LAPTM5 M6PR CKAP4 TNFAIP6
LAP3 NOTCH2NLA DENND5A BAG3 CD55 CCN3 HMG20B POLR1D KLK6 ELF3 GREB1 ATP2B1 SEC31A GMCL1 DOCK4 QPCT MMP13 SLC7A11 HSPA8 PPIC SLPI IDH1 CXCL13 MAP7 SCRG1
TCN1 S100A12 KLK11 WBP2 BAMBI ALDH1A2 PLEKHM1 APLP2 B4GALT5 SLC39A6 GAS1 ZNF512B GID8 DNAJB1 TFAP2A EIF3M HS3ST1 NOP2 BNIP3 LILRB2 KYNU TGFBI MKRN1 ACP5 IDO1
SUCO CXCL11 SRPRA GIMAP4 AKR1C1 NPC1 PENK CYP1B1 CSF3R MMP12 PHIP ALCAM MAMLD1 CLEC5A BZW2 SIK1 DNAJB6 HLX CLEC4A CXCL10 SRC ATP6V1G1 KLF10 SERINC5 MN1
LCN2 LSM5 PSMB5 TALDO1 GTF2IRD1 TYROBP SFRP4 HSPA6 EIF5 GRN SLAMF7 GNLY SEZ6L2 IGFBP4 DNAJC6 LAPTM4B IFRD1 SELL GNPTAB LXN NSG1 SSB CDIPT MLF2 GAB2
TNFRSF21 YBX3 CLGN RBM34 GLA TSPAN13 PXDN STC2 VTCN1 AQP3 CCL8 RBM3 ATF4 BPGM HCK LTBP2 BASP1 GABRP APEX1 RNF19B CLCN4 TAL1 JUP CACYBP WT1
SST BCAM ZNF277 GATA6 GLUL TCL1A TLR2 TXNDC9 CASP10 LSP1 APOD R3HDM4 NFE2 GAREM1 HOXD1 AKR1C3 SPP1 REXO2 RGS4 CPS1 COPS7A MIA CXCL14 SIDT2 MUC5B
PYGL NPAS2 SPON1 NINJ2 HMOX1 CCNB1 HNRNPH2 CEMIP GYPC SLC35F2 FPR1 STIP1 NNMT TNFRSF1A MYCL GPNMB ADGRE2 METTL9 WASF3 SLC7A5 NDRG1 GAL HSPA2 CRISPLD2 SNX3
YTHDF1 EXT1 AKR1C2 PCCB GDF15 GCA CGA SPINT2 FCGR2A DUSP4 ADGRG6 DAPK1 SLC30A1 HSPA1A S100P DDIT4 LDOC1 TSPYL5 MBOAT7 CSNK1E KRT18 BNIP3L TES TIMM9 LAPTM4A
JCHAIN LTBR BCR SERPINE2 MOCOS OXA1L COG7 GALNT1 PTPRE PEX11A CHPT1 AGRN SQSTM1 MEST KRT17 TFF1 GLRB ATP6AP1 OSBPL10 HSPA4L FBXL14 PLAT
